# Status Epilepticus C0038220 rat GSE4236 sample 391

Organism: Rattus norvegicus
Source: Enrichr library Disease Perturbations from GEO
Set type: genes differentially expressed in disease samples or models against controls
Resource: http://www.ncbi.nlm.nih.gov/geo/

Up-regulated or higher (336):
Pdia6, Maob, RT1-Da, Ywhah, Ifrd1, Tpt1, Rab11fip3, RT1-A2, Pcdhga1, Serpine2, Cyfip2, Ccnl1, Egr1, Cnp, Fabp5, Mt2, Ckb, Rpl14, Rhob, Arc, S100a10, Cd53, Gns, Glul, Nptx2,
Ldha, Ctss, Klf9, Hsp90b1, Nr4a2, Tcn2, Plec, Hsph1, Gsta1, Fuca1, Wdfy3, Prdx2, Gpx1, Gnai2, Ybx3, Slc7a5, Btg2, Rps11, Slc35b1, Tmsb10, Rpl27, Hspa8, Id2, Emd, Becn1,
Stmn4, Vsir, Rpl7a, Sparc, LOC687048, Ftl1, Hsp90ab1, Pea15, Cited2, Rps2, Mprip, Bgn, Dnajb5, Atp6ap1, Fabp7, Rpl12, Eif4h, Ccn1, HIAT1, Rps26, Bcan, Ppp1r9b, Ptma, Scg5, Masp1,
Basp1, Cd9, Tubb2b, Nckap1, RT1-CE16, Cyp2a1, mt-Cytb, Rpl8l1, Pmepa1, Csrp1, Fbxo2, Papss1, Nnat, Pgrmc1, Gsto1, Ccl2, Fcgr2b, Rps8, Myt1l, Dnajb1, Cnn3, Rps23, Mcrip1, Erp29, Errfi1,
Jun, Ctsd, Lamp2, Ptp4a2, Vgf, Rpsa, Tomm20, Eno1, Eif4g2, Ctsb, Rps4x, Rpl17-ps1, Gja1, S100a4, Rasl11b, Calr, Prdx6, Rps5, Actb, Ptgds, Dynll1, Msmo1, Timp1, RT1-A, Pfn1,
Cd24, Arf4, Arf5, Nefl, Eef1a1, mt-Nd1, Hnrnpa2b1, C1qb, Tuba1a, mt-Co2, Scg2, Rpl10, Rap1b, Psat1, Mt3, Grb2, Canx, Dclk1, Itgb1, Ywhag, Ybx1, Gfap, Ttr, Cox7a2l, B4galt6,
Rida, Cd63, Tsc22d1, Myadm, Cyp7b1, Serbp1, Rgs4, Nr4a1, Fth1, Cd82, Sst, Rps27a, Ctsl, Bin1, Ppp1r15a, RT1-T24-4, Ptk2b, Gde1, Psmb4, Atp6v1b2, Rpl17, Zfp36l1, Eef2, Rpl13a, Rps29,
Rpl11, Snca, Eif5b, Gap43, Ctbp1, LOC100362543, Ubc, Fos, Rpl39, Ptp4a1, Dync1h1, Gaa, Bsg, Tac1, Hspd1, Ccng1, Psap, Ndufb4, Btg1, Myl12b, Rps18, Sgk1, Pgam1, Egr4, Rps21,
Rpl23, LOC100361259, Plat, Sdcbp, Junb, Nme2, G6pd, Prkaca, Pfkp, B2m, Homer1, Txnrd1, Cd48, Cd74, Rpl35, Nbl1, Slc27a1, mt-Atp6, Morf4l2, Atp5f1a, Ptn, Dusp6, Anxa5, Aprt, Pdpn,
Cdo1, Ywhae, Glud1, Rtn1, Trappc1, Cst3, Qdpr, Apoe, Rpl8, RT1-CE12, Pip5k1c, Ptprn, Mapk3, Srsf11, Aqp4, Ifitm3, Rps25, Tagln3, Fosl2, RT1-Cl, Idi1, Rpl5, Cxxc5, Scg3, Hsp90aa1,
Dusp1, Coxfa4, Hspa1b, Timp2, Ntsr2, Rpl15, Oxr1, Gnai3, Hspb1, P4hb, Cx3cl1, Mt1a, Pam, Rpl12l2, Phb2, Ndn, Klf4, Rpl30, Slc2a1, Prdx1, Atp9b, Rps12, Pdia3, Bdnf, Tmem47,
Cd59b, Rpl3, Ctsh, Atf3, Dctn1, Calm1, Ndufb3, Arl4a, Ezr, Npy, Cd81, Nrdc, Clu, Adgrl1, Nfkbia, Ptgs2, Nrn1, Gnai1, Cebpb, Atp1b3, Spock2, Tmed10, Chgb, Rheb, Mgst1,
Vim, Ncan, Rps6, Tgfb1, Bhlhe41, Arpc1b, Hspa5, Slc3a2, Rpl26, Hnrnpk, Nme1, Rpl31, Ppp1r1a, Cltc, Mat2a, Gabarapl2, Nr2f1, RGD1562409, Cxcl14, Gnb1, Mrfap1, Dusp5, Grn, Hspa1a, Padi2,
Nefm, Pcp4, Pdlim4, Egr2, Cpe, Pcna, Nr4a3, Fcgr2al1, Atp6v1a, Kcnk1, Cox6b1

Down-regulated or lower (263):
Abcd3 Acly Actg1 Ago2 Akr1a1 Alas2 Aldh1a1 Aldoc Alkbh7 Alox15 Ap2b1 Ap3m2 Apbb1 Aph1a Aplp2 Arhgap39 Arl6ip4 Atp1a3 Atp1b1 Atp2c1 Atp5f1c Atp5f1d Atp5f1e Atp5mc2 Atp5pb
Atp5pd Atp5po Atp6v0c Atp6v1c1 Atp6v1f Auh Azi2 B3gat1 Bex3 Bloc1s2 Bnip3l Bok Calb1 Calm2 Calm3 Camk2b Camkv Cap2 Cbx1 Cck Ccnd2 Chchd6 Chn1 Ckmt1 Clcn3
Cnih2 Cnrip1 Cntn1 Cntnap1 Colq Cops7a Cox4i1 Cox4i2 Cox5b Cox6a1 Cox7b Cox8a Cpd Cplx1 Cplx2 Cpsf7 Ctxn1 Cyth2 Dars1 Dbi Ddn Dgkz Dlat Dlg4 Dnaja1
Dnm1 Dync1i1 Dynlrb1 Eef1a2 Eif4a2 Elob Eloc Ercc1 Fabp6 Faim2 Fam32a Fau Fez1 Fkbp1a Foxg1 Gabra5 Gabrg2 Gapdh Gas7 Gda Gdi1 Gnao1 Gnas Gpx4 Gria1
Gria2 HBA1 Hbb-b1 Hdlbp Hes5 Hk1 Hmgcs1 Hpca Hsd11b1 Hspe1 Htr5b Itpka Hbbl1 LOC100361879 LOC100362110 LOC257642 LOC501503 Scd3 Lpl Lsamp Maoa Map1lc3a Mapk8ip2 Mapt
Matk Mbp Mdh1 Mdh2 Med25 Mfge8 Mgst3 mt-Co1 mt-Co3 mt-Nd2 mt-Nd5 Mtmr7 Myl6b Napa Ncaph2 Ncdn Ndrg4 Ndufa8 Ndufb2 Ndufb5 Ndufb6 Ndufb8 Ndufb9 Ndufv2 Nedd4
Nell2 Nfyc Ngfr Npepps Nphp1 Nptn Nrgn Nsg1 Nucb1 Oaz1 Olfm1 Pabpc4 Pafah1b1 Paics Paip1 Pcsk2 Pgk1 Pip4p1 Pja2 Pkm Plekha1 Plp1 Polr2h Polr3k Pomp
Ppp1ca Ppp1cb Ppp1cc Ppp2r1a Ppp3r1 Prkar1b Prkce Prkcg Prnp Prps1 Psmb1 Psmb2 Psmb3 Psmb5 Psmd4 Ptov1 Rab3a Rab6a Rara Rasgrf1 Rasgrp1 Rpl18a Rpl19 Rpl22 Rpl36al1
Rpl6 Rpl9 Rplp0 Rplp2 Rps14 Rps15 S100b Sdha Selenow Serinc3 Serinc5 Sh3gl2 Slc12a5 Slc1a1 Slc25a3 Slc25a4 Slc25a5 Slc6a1 Snap25 Sncb Snn Snrpn Sparcl1 Srpk2 Stk25
Stxbp1 Sub1 Syt1 Syt17 Tbp Tcea2 Tecr Tef Tf Tma7 Tmem59 Tmem69 Tmsb4x Tnfrsf21 Tnrc6b Tom1l2 Tomm6 Tpi1 Trappc3 Trim32 Trim8 Tspan17 Tspan3 Tuba1b Tuba1c
Tuba4a Tubb5 Uba52 Ubb Unc50 Uqcr11 Uqcrfs1 Vamp2 Vps29 Ywhab Ywhaz Zfp580 Zmym3 Zranb2

Study: GSE4236
